# Pralidoxime Chloride-48 mg/kg in Saline-Rat-Liver-1d

Organism: Rattus norvegicus
Source: Enrichr library DrugMatrix
Set type: genes differentially expressed in rat or human cells and tissues after a compound
Resource: https://ntp.niehs.nih.gov/drugmatrix/

Up-regulated or higher (280):
Enpp2, Ndufb10, Ugp2, Acadm, Slc7a9, Vdac3, SULT1C1, Rnf19a, Akr7a3, Ugdh, Retsat, Map2k5, Tgoln2, Slc34a2, Avpr1a, Akr1a1, Skap2, Fads1, Cyb5a, Ssr3, F10, Baat, Inpp5d, Gpnmb, Plac8,
Prkd3, Mgst1, Popdc2, Slpi, Tmem97, Kansl2, Fos, Acox2, Cfi, Ces1c, Pck1, Sypl1, Nr3c1, Cxxc5, Tubb4b, Ube2j2, Nfe2l2, Ctsc, Proc, Upb1, Dmgdh, Glmp, Pecr, Fgfr2, Pklr,
Ei24, Fth1, Tagln2, Acsl4, Pdia3, Ddx42, Litaf, Slc38a2, Slc39a8, Adora3, Pdia5, Srsf5, Pgrmc1, Gstt3, Ifngr1, Crem, Rpl10, Slc25a30, Psme4, Reep6, Slc25a3, Snx24, Grhpr, Cd74, Pth2r,
Serpina3m, Jun, Bckdhb, Zfp36l1, Mdfic, Clec4f, Cxcl10, Fabp7, Adamts1, Grn, Etf1, Hrg, Slc27a2, Stac3, Gars1, Chac1, C4bpb, Ppp1ca, Mgat4b, Nrep, Azgp1, Clu, Prdx1, Tnf, Cnp,
Cebpa, Zeb1, C13h1orf115, Tat, LOC100910973, Isca2, Id2, Ccl6, Atosa, Cxcl1, Tsku, Pigr, Herpud1, Plpp3, Nedd4, Cyp4f6, Csad, Stbd1, Srd5a2, Nlgn2, Gclm, Grpel1, Gabarap, Secisbp2l, Atp5mc1,
LOC120101643, Dlc1, Tyrobp, Serpind1, Marchf6, Tent2, Dst, Sparc, Smad5, Cyp3a18, Tmem248, Gjb1, Btg2, Vdac2, Gstm1, Kmo, Acox1, Dpp4, Mif, Serpina10, Dnajc3, Ephx1, Slc40a1, Itih4, Hspa8,
C1qa, Scp2, Cltc, Ier2, Depp1, Dnase1l3, Stradb, Cops9, Nudt7, Ctsh, Dennd5a, Clcn1, Sult1e1, Sdcbp, Cpt1a, Dusp7, Crot, Hp, Oaf, Tbc1d14, Apoc1, Emc3, Ibsp, Vtn, Ccl22,
Haao, Cyp2c11, Cdc42, Sert1, Plk2, Ebp, Atf3, Cyp2f4, Il1a, Psma1, Swi5, Zfp36, Pyroxd2, Vps51, Fbxo9, Hadh, Bzw1, Pcbp1, Psmb9, Otc, Ndst2, Dhtkd1, Apcs, Pdk1, Shfl,
Hmga2, Rraga, Slc10a1, Prr14, Vegfa, Hsd17b2, Cpb2, Tst, Abcc2, Arf4, Dao, Pnp, Rab11a, Id3, Ddc, Eif5, Nr1h4, LOC498277, Cpq, Glod5, Serpina3n, Tm4sf4, Katnbl1, Psmd2, Hao2,
Spcs3, Serpina3c, Psme2, Kynu, Tnfaip1, Ammecr1l, HSD3B, Havcr1, Prdx4, P4hb, Usp7, Gckr, Kctd6, Cdh1, Plg, Mrpl14, Hif1a, Fmo1, Esd, Hmgcs1, Sik1, Nipsnap3a, Gdf15, Cyp3a23-3a1, RT1-Da,
Apoa2, Klc1, Fkbp1a, Gk, Ube2b, G6pc1, Rpl6, Pgam1, Pxmp4, Slc2a2, Pnrc1, Lamp2, Tfam, Abcb11, Comt, Cavin3, Pdia4, Icam1, Slc25a25, Msmo1, Dstn, Acsl1, Cth, Irf7, Kat2b,
Col2a1, Mrps23, Slco1a1, Ldhal1, Alad

Down-regulated or lower (320):
Acaa2, Acads, Acadvl, Acat1, Acsm2, Acy1, Adhfe1, Ahcy, Aifm1, Akr1c14, Aldh3a2, Amfr, Ang, Apoa1, Apoa5, Apoe, Aqp5, Arf5, Arg1, Arhgef28, As3mt, Asic3, Aspg, Atp13a1, Atp5f1a,
Atp5f1c, Atp5mc3, Atp5mf, Atp5pb, Atp5po, Atp6v0b, Babam2, Bkgd, Bola1, Bola3, Bri3, Bsg, Btf3, C18h18orf32, C3, C9, Ca3, Canx, Ccs, Cd302, Cdo1, Cfap20, Churc1, Ciao2a, Cisd1,
Cisd3, Cmbl, Cnot8, Col18a1, Cope, Cox7a2l, Cox7b, Cp, Cpn1, Creld2, Ctdsp1, Ctsl, Cuta, Cyp1a2, Cyp2c22, Cyp2c6, Cyp2e1, Cyp7a1, Dcxr, Dgat2, Dnajc15, Uox, Dohh, Dpys, Dus1l,
Dusp3, Eef1b2, Eef2, Eif2s2, Eif3h, Emc2, Ephx2, Etfb, Exosc4, F5, Fahd1, Fahd2a, Fam98a, Fasn, Fbxw5, Fcgrt, Fetub, Fkbp11, Fmo5, Fst, Ftcd, Furin, Gadd45gip1, Gamt, Gbe1,
Gc, Gchfr, Gls2, Glul, Glyatl2, Gnmt, Gnpnat1, Gsta2, Gsta3, Gucy1b2, Guk1, Hacl1, Hadhb, Higd2a, Hnrnpk, Hpn, Hsbp1, Hsd17b10, Hsd17b6, Hspa5, Hspe1, Itpa, Ivd, Jtb, Kcna2,
Kdelr1, Kdelr2, Kgd4, Khk, Klf15, Lamtor1, Lamtor2, Ldha, Lrp1, Lrpap1, Ltap1, Luc7l2, Macrod1, Macroh2a1, Mag, Manf, Marveld1, Mat1a, Mdh2, Mlycd, Mpc1, Mpp1, Mpst, Mrfap1, Mrpl11,
Mrpl15, Mrpl17, Mrpl27, Mrpl28, Mrpl30, Mrpl53, Mrps14, Mrps24, Mrps7, Msrb1, Mst1, Mtarc2, Naxd, Naxe, Ndufa3, Ndufa5, Ndufaf8, Ndufb11, Ndufb5, Ndufb7, Ndufb8, Ndufs7, Ndufv2, Nedd8, Nfib,
Nit1, Nme2, Nptxr, Nr0b2, Nr1h3, Nrbp2, Nsdhl, Ntmt1, Nubp1, Nudt4, Orm1, Os9, Osbpl9, Pabir1, Pacc1, Pah, Pbld1, Pdcd6, Pdcd6ip, Perp, Pfdn1, Pfdn5, Pfkfb1, Pgap6, Pgcka1,
Pgk1, Phb2, Pkdcc, Plbd2, Pmpca, Polg2, Pon1, Pop5, Ppa1, Ppif, Prdx2, Prelid1, Prodh1, Prodh2, Psma5, Psma6, Psmb3, Psmb4, Psmb7, Psmc1, Psmc2, Psme1, Pts, Puf60, Rab17,
Rab5if, Ran, Rarres2, Rbis, Rbm8a, Rbp1, Rcl1, Retreg1, RGD1561181, RGD1564906, RGD1565157, RGD1565889, Rnase4, Rnls, Rpl10a, Rpl12, Rpl23, Rpl29, Rpl32, Rpl35a, Rpl39, Rps10, Rps11, Rps15, Rps17,
Rps19, Rps20, Rps3a, Rps5, Rps6, Rps8, Rpsa, Rrp7a, Sar1b, Sc5d, Sdc2, Sdf2l1, Sdf4, Sec11a, Selenof, Selenoh, Sephs2, Sf3b2, Sgta, Slc22a18, Slc22a7, Slc37a4, Snrnp25, Snrpel1, Spp2,
Srsf11, St3gal6, Stard10, Stt3b, Sult1a1, Sult2a1, Tacr1, Tbca, Tfrc, Thnsl2, Timm10, Timm8a1, Tln2, Tm9sf2, Tmed2, Tmed9, Tmem14c, Tmem176a, Tmem223, Tmem254, Tmem256, Tnfsf12, Tollip, Tprg1l, Tpt1,
Tram1, Trappc2l, Tsc22d1, Txn1, Txndc12, Txndc15, Ube2r2, UGT1A6, Ugt2b15, Unc5a, Uqcc2, Uqcrc2, Uqcrh, Urah, Urod, Vmp1, Wfdc2, Yrdc, Zfp354a, Zfyve21
